ALKBH8
Homo sapiens, CM4AI KOLF21J CRISPRi Gene Perturbation Atlas, Harmonizome

Up-regulated genes (284):
MTMR2, TMEM117, ADTRP, PSAT1, FANK1, EPB41L4A, GPR62, CADM2, C2CD4B, PKHD1L1, LINC02798, HIGD1C, PEAR1, IQCJ, FIZ1, MYOT, RSAD2, TXLNA, MFGE8, SGO1, C1QTNF8, RNF144A, GAB1, GUCY2D, NLRP2,
ZC3H12C, LGALS9B, ACKR1, GOLGA8J, TMEM275, CD53, TBX18, SOCS7, RNF217, SPDYE18, CNTNAP3, LAPTM5, RAD21L1, ROBO4, GUCY2F, EPB41, C1QTNF9, EXO5, PDF, AVPR1B, KLK14, TENM2, NYX, IFIT1B, C3orf22,
DBX2, SLC6A3, HRAS, TNFSF15, STK17A, JAML, TRPM2, GFAP, ZBBX, STPG3, TNFSF10, PRH2, ROPN1L, ICAM4, CIMIP2A, SLC4A9, DYNC2H1, PLA2G2C, HGH1, PDE6C, GOLGA8T, HEATR9, NALF1, NHLH1, SLC36A2,
CKAP5, EIF1B, LIPC, ZC3H11D, CCDC74B, SBF2, RSPH10B, TRAPPC9, TTC21B, SLCO1C1, RSL24D1, WFDC10A, KLHL28, CSTL1, MPZL2, FOXA2, GLRB, PADI4, SPTY2D1, EIF4EBP1, PSPN, SMIM45, BLTP3A, SYN3, XCL1,
NAPEPLD, SLC1A5, SPACA9, FERMT2, NUP50, ASS1, MTUS1, LOC124906010, MTHFD2, ZNF561, OIT3, VSIG10L2, ZNF248, LBX2, PCK2, GPT2, GH2, PTPN13, LDOC1, MELK, RTCA, CDSN, STC2, PRR35, ZNF449,
ARMH2, SLITRK6, GGACT, PCDHB13, OLFM3, ARMC12, LYLDT1, KDM2A, ADGRE1, RGPD2, ELAC2, RASGEF1B, MAPK11, NPAS4, ALOXE3, FBXL4, GARS1, PPP2R2B, CACNG1, FAM241B, ICMT, ARSB, DUSP12, ASB12, FOXI2,
DDIT4, C22orf39, SLC51B, MS4A12, PAX5, ADAM29, CDK14, EZHIP, YPEL4, ACTB, GOLGA8R, PCDHGA11, NWD1, VIT, NT5C1B, SLC2A5, MS4A2, MAP3K8, TNFRSF19, TGM6, CRKL, GRAP2, CDCA7L, DSG3, SLC25A6,
AMIGO1, ATRX, GP1BA, TMEM132E, PCED1B, KIF5B, CLRN1, MESP2, HNRNPA2B1, SLC2A3, SESN2, REP15, MEIOSIN, TIMP3, GGPS1, SAAL1, ZNF492, CARNS1, LGALS4, ARHGEF12, C1orf146, MPC1, CITED4, SPATA16, PYHIN1,
RGS4, TMIE, CLGN, GATA2, RUFY4, MRE11, INCA1, SMARCA5, EEF1A1, CCDC177, ME1, MAP1B, NHSL1, BOLL, TNS4, PCDHGB2, FBLN7, ZNF467, GREM1, SLC7A11, METTL2A, GABRR1, USP17L7, MNX1, PABPC1L,
XTBD1, PRAP1, ACTL10, DNASE1L2, FYB2, MYOC, UTS2R, ZNF283, XRN1, PAX8, TBX6, TBC1D12, PHOX2A, C11orf42, LTA, CSF3, TMEM132D, S100A1, BRDT, MBD6, ARNT, TGM1, SHCBP1L, RPS6, RFC4,
IL18R1, ERAP2, AGBL4, ASCL2, PCDHGA12, ALAS2, LRP1B, DNAH8, PCDHA3, TMEM63A, CCDC9B, OR10A2, SGPL1, ALDH1A1, ZNF644, CHD5, EVPLL, GOLGA8H, TSC22D3, TFAP2C, NR5A1, EGR2, YBX3, CSAG3, VWC2L,
TUBB8, EPHA10, CLEC12A, ASIC4, CIMIP6, TUBA1B, SVOP, CLEC19A, FAM220A
